# ARHGEF17

Organism: Homo sapiens
Source: CM4AI KOLF21J CRISPRi Gene Perturbation Atlas, Harmonizome

Up-regulated genes (303):
LGALS2, CELA1, GFAP, HSPA1A, FCRL5, ATP23, ISLR2, BHLHE40, OSCP1, KLK4, MBLAC1, EPHX4, CRY1, EI24, NCCRP1, CCNE2, FAM237B, ALDH9A1, SLC37A3, MYO16, EXD1, PCDHB1, DNAAF1, SAG, PRDM9,
BARX1, IQCF3, PMEPA1, PSKH2, TMEM229B, PKN2, CORO6, CHADL, LRRC17, TMEM151A, GTSF1, ALDH3A1, ITGB1BP2, GOLGA8M, ATP1A4, OR56A3, RPRML, TNFRSF19, GATA4, SLC13A5, HNF1A, CPXM1, RAF1, ST8SIA4, TMEM213,
HMSD, AGTR1, CIB2, RPGRIP1, GALR2, SSX2IP, DDX43, TMEM45B, MYL7, SNAI2, KCNE1, SDR42E2, SAMD7, TMEM139, DEFB131B, KCNA3, MYO7A, TIMM8B, FBXO36, ZNF74, C22orf15, IRF2BPL, ENKD1, NPIPB15, GAB3,
MYPN, URAD, CFP, CD63, UPK1A, C11orf96, EGR2, LRRC39, OR2AT4, RNF39, SIRT4, OCSTAMP, OPRM1, DDTL, COX8C, ACOX2, GSG1, PRM1, TBX6, GDPD4, INSYN1, PLRG1, ERO1A, ABCC11, ENO3,
STAC2, ENPP6, NECTIN1, MDFIC2, PSMA8, HLA-DRB1, MAGEC3, IGIP, ADAD2, SLC16A14, NGB, KLK13, URGCP, NDST4, OSR2, OSTN, LIME1, CNGA4, RIBC1, LRRC75B, ERVFRD-1, DHX29, RAP2B, PROB1, FXYD2,
OR52H1, ODC1, MROH8, C17orf107, ARSI, PARP3, LOC124905976, RWDD2B, EFCAB12, GPRC6A, SLC25A15, HRCT1, NRG2, TRIQK, ERN2, IGFBP7, SYT15, ISM2, FICD, SCGN, SCN10A, RNF17, ANKS4B, TEX35, CFAP47,
CLASRP, AIPL1, SULT6B1, IQCN, MAP2K2, PCDHA13, MEIS2, NR1I3, DUSP9, SIRPB2, ARHGEF15, NOXRED1, ITGA9, ZIC4, JPH2, TRPM1, HAPLN2, CPLX4, PRDM15, HSD17B13, IGFL2, RAB15, SIGLEC15, CRIPTO, MYH7B,
NOTCH2NLR, NXPH4, RAD9B, TMEM82, SLC5A8, C10orf143, ENTPD6, REEP6, MARCOL, MOK, ANKRD34A, KIF1C, AP1S2, TP53TG5, POU5F2, OCEL1, SELENOT, DUSP14, DBH, NUP205, EMC7, DCAF12, RESP18, MRPS33, BTNL9,
ITGA11, NOX3, F8A1, EIF3CL, DCLK3, ZNF526, DNAH1, SPMIP2, BPIFB1, AMBP, FAM167A, GMNC, TOMM20L, CHTF8, CCDC181, GLRA3, GJA4, CCN6, ANKRD2, SAXO5, PABPC4, TM4SF1, ZNF547, OR2A1, C1QTNF1,
LYSMD2, C4orf33, CA7, IL19, RGPD6, GOLGA8B, WFDC1, KRTAP5-11, CYP46A1, ZNF660, AURKC, CNOT10, CGB7, HEPACAM, GLOD5, PLEKHN1, PEBP4, KISS1R, NUP210, FCER1G, PTH1R, FRMPD2, MEOX2, PISD, COPZ1,
TFAP2E, CNR2, MEPE, RASL11B, AMIGO1, RNF227, CA1, SLC37A2, IQSEC1, SLC2A9, GBX2, KLF17, WEE2, CD22, NELL1, MUSTN1, DEDD2, ITPRID2, ADAM8, SIN3A, C16orf78, BTK, A3GALT2, SCN2B, CPN1,
SIAH3, AOC1, TAL2, LRIG1, MAPK11, UBXN11, LSM14B, CYP4F12, OR14A16, TRIM2, SPATA16, SCGB1A1, C5AR1, HAS1, SMIM41, CLDN5, ZBTB20, ZNF471, EGFL6, DUSP2, KCNK4, WNT5B, FAM86B1, OPRL1, HAUS2,
JAML, DRD4, TMEM41A
